Gene set: Doxazosin-500 mg/kg in Water-Rat-Heart-1d
Species: Rattus norvegicus
Database: Enrichr library DrugMatrix
Set type: genes differentially expressed in rat or human cells and tissues after a compound
Resource: https://ntp.niehs.nih.gov/drugmatrix/

Up-regulated or higher (342):
Got2, Ufl1, Smim7, Nfe2l2, Pccb, Casq1, Ldb3, Fth1, Eif4a1, Cxxc5, Mapk12, Washc3, Myadml2, Smad5, Ubqln4, RT1-DMb, Gpihbp1, Ndufa5, Itgb1bp2, Cep19, Gstp1, Igfbp5, Popdc2, Myh9, Sirt5,
Ppp1cc, Dyrk2, Rnase4, Postn, Bsg, Fhl2, Txnip, Cstb, Scp2, Park7, Eln, Flna, Ldhb, Psmd6, Pdlim1, Tprg1l, Gda, Ephx2, Slc25a4, Rpsa, Crot, Bag3, Ivd, Ppp1cb, Tst,
Snx33, Ldhal1, Tspan12, Glod5, Spink8, Gpx8, Mrpl16, Irf7, Akt2, Penk, Akr1b1, Sorbs1, Tmem254, Lrp1, Golga4, Clu, Abi3bp, Ndrg4, Adora3, Inhbe, Hprt1, Mtus1, Tagln, Eif4ebp1, Hmga2,
Spp1, Sik1, Slc2a4, Mybpc3, Myh11, Tnni3, Uba2, Gpx3, Acads, Tob2, Cdc50a, Mlycd, Pacsin2, Habp4, Cebpd, Ppif, Rbp1, Per1, Actn2, Rarres2, Fahd2a, Kmt2e, Mmp2, Tmcc2, Ndufaf8,
S100a4, Msln, Cnn1, Tacr1, Npy, Ttc1, LOC690109, Bnip3l, Ptgr1, Gem, Notch2, Nherf1, Obscn, Clic2, Gypc, Nedd8, Ackr3, Hadh, Timm23, Chd4, Cryab, Bcas2, Ing4, Rab3a, Ccdc80,
Cyp2e1, Dstn, Plekha1, Gpc1, Rin2, Acta2, Tardbp, Csrp1, Htra1, Ngdn, Snrnp27, Gk, Mrpl43, Rbbp7, Nit2, Fundc1, Tagln2, Vps51, Psmb4, Gchfr, Ccng1, Grpel1, LOC100125365, Ltbp4, Timm8a1,
Baat, Decr1, Anxa1, Ddx1, Myl3, Fbln5, Brox, Thbs4, Tmem50a, Zfp330, Myadm, Ndfip1, Fos, Col4a5, Prpsap2, Prdx2, Spry1, Tpm2, Marchf6, Isoc2b, Lgals1, Mpc1, Rhoa, Rack1, Pecr,
Pogz, Sorbs2, Gspt1, Ndufb8, Alox15, Hopx, Creg1, Idh3g, Mpst, Pcolce, C1qbp, Cd36, Chst10, Ppm1a, Hipk1, Tnfsf12, Uqcrc2, Cox7b, Depp1, Anxa5, Rps17, Cog2, Atp5pb, Sln, Casq2,
Hspa8, Vegfa, Use1, Cdipt, Gdi2, Dus1l, Pts, Tpm1, Ppm1b, Rps8, Psmc1, Mrps35, Rps15, Acaa2, Tafazzin, Pgap6, Wdr18, Selenow, Acta1, Arid2, Manbal, Rpl10, Mfn2, Tgfb3, Med20,
Luc7l2, Pnpla2, Folr1, Herpud1, Ccn3, Hnrnpk, Uqcc2, Gclm, Rab5if, Cyb5b, Hk1, Nlgn2, Dcn, Slc25a20, Fam162a, Mrpl32, Tpt1, Pnpt1, Ybx3, Lmod2, Trio, Rps3a, Dkk3, Fkbp1a, Fmc1,
Arl8b, Sdcbp, Itga7, Ak3, Rhoc, Pdk1, Ccnt2, Nrbp2, Mob4, Rpl39, Ywhag, Pacsin3, Acox1, Sfrp2, Sdf2l1, Id3, Map1a, Dohh, Glul, Dsp, Hspb6, Cd63, Canx, Wbp2, Gbe1,
C10h17orf58, Rmnd5a, Rrad, Pmp22, Lage3, Alas2, Alas1, Sytl2, Pln, Ppfibp1, Ube2b, Ubl3, Ubr5, Prph, C5h1orf50, Inpp5a, Atp5po, Timp2, Fgl2, Dusp7, Nfib, Atp5f1c, Nudt16, Rufy1, Arf4,
Plxnb1, Mdh2, Hrc, Gpr21, Ppp2ca, Anxa2, Fblim1, Ivns1abp, Apoe, Ptgis, Cnn3, Ctsf, Cdc42, Tns1, Mgp, Atp5f1a, Enc1, Plekha6, Rpl32, C1qc, Kdelr1, Snrpel1, Rd3l, Mrps16, Dusp2,
Tatdn2, Atp1b1, Tmem134, Arf5, Prodh1, Pxylp1, Nop53, Gnao1, Selenof, Cpt1a, Trim35, Ndufv2, Hmgn1, Atp5f1d, Zfp410, Copb2, Zfp36l1

Down-regulated or lower (258):
Uqcc1, Dmac1, Mlip, Rnpep, Hspa5, LOC685548, RT1-Da, Usp28, Pcsk6, Rpl10a, Cavin1, Nptxr, Rtn1, Psmb3, Ctbp1, Anp32a, Scn4a, Polr2f, Mrfap1, Crat, Ppp3ca, Efr3a, Bpnt1, Kcnt1, Ddit4l,
Atp5mc3, Srsf5, Acadl, Esd, Urod, Cidea, Tmem126a, Asb8, Rere, Phospho1, Eif3g, Rbm39, Mrps30, Ugp2, Dlat, Pacc1, Hsbp1, Trap1, Ntmt1, Micos10, Klc1, Cops9, Khk, Hspe1, Mrps7,
Cdk19, Egln1, Rangrf, Ppa1, Samm50, Ckm, Rps20, Rgs5, Ndufa3, Ndufb10, Ehd1, Cox17, Sypl1, Nme2, Bckdk, Sparc, Rpl23, Tmem147, Fads3, Mvk, Clpx, Tcea3, Atp5mc2, Clcc1, Rpp14,
Psmd2, Pdlim4, Pmpca, Pklr, Timm17a, Sdhb, Slc35f5, Csrp3, Hspb7, Slc4a3, Dnajc15, Cox5a, Araf, Eef1b2, Nipsnap1, Mrpl45, Cisd1, Acot13, Lias, Atp5mc1, Dusp3, Serpinh1, Klf9, Cycs, Tcp1,
Nit1, LOC312678, Acat1, Brd2, Abca1, Chchd3, Gadd45a, Dab2ip, Tjp1, Puf60, Tmem50b, Mylk3, Ca14, Vps25, Ube2f, Cox18, Banf1, Ube2z, Rab11b, Oxa1l, Sumo3, Cdk5, Bzw2, Mrpl18, Sdhd,
Col4a1, Swi5, Slc38a2, Calm3, Mrpl28, Timm21, Ndufb11, Tubb4b, Tubb5, Perp, Rpl12, Rcan2, Polr2c, Cavin3, Vdac3, Scn7a, Babam2, RGD1561181, Ctdsp1, Isg20l1, Pitpnm1, Adam15, Klf4, Cpne3, Kansl2,
Kmt2b, Anapc5, Ndufb5, Dram2, Ccnk, Gsta2, Mrpl27, Zfp638, Hibadh, Pde4dip, Zbtb7a, Zeb1, Cdkn1a, Sgcb, Rps19, Psme4, Sar1b, Rps11, Mcrip2, Nexn, Fitm1, Lamp1, Hmgn3, Smpd1, Me1,
Wdr13, Ptp4a3, Suclg1, Idi1, Tyrobp, Prc1, Phb2, Tle5, Tmem256, Irf9, Phpt1, Tmem11, Rpl6, Anp32e, Bola3, Itm2c, Ostf1, Pitpnb, Sert1, Ppp1r14c, Anapc2, Sf3b2, Rps6, Nrep, Sox18,
Vamp5, Tmem14c, Acadm, Trnt1, Eef2, Ehd2, Kcnk3, Apoo, Hdhd2, Ndufa10l1, Fam120a, Ola1, Cs, Pcmtd2, Manf, Dlc1, Rtl8a, Sptbn1, Adamtsl4, Rbbp6, Cox6a2, Sesn1, Fhl1, Podxl, Qki,
Pgk1, Rrp7a, Lmcd1, Eif4g2, Plcg1, Slc19a1, Zdhhc4, Gja1, Trpc4ap, Smyd2, Ndufb7, Iars1, Wsb2, Nnt, Coa5, Ppp2cb, Snx5, Stmn1, Fabp4, Dapk1, Gadd45gip1, Macrod1, Nid2, Vdac2, Adnp,
Tln1, Hnrnpm, Cox10, Bckdhb, Sms, Cd74, Trim72, Babam1
